Set: Successful Transplantation Inguinal Subcutaneous GSE95595 1
Species: Mus musculus
Database: Enrichr library RNAseq Automatic GEO Signatures Mouse
Study: GSE95595
Set type: genes differentially expressed between conditions of a GEO RNA-seq study

Up-regulated or higher (249):
Tnks, Prss3b, Gnl2, Slc38a2, Ptpn2, Spata2, Amy2a5, Vps37b, Abhd2, Reg3b, Trp53bp2, Purb, Cckar, Scaf11, Lurap1l, Pde12, Hspa5, Pard6g, Cpeb4, Amy2b, Aff1, Itprid2, Rbm15b, Ddit3, Rela,
Smad1, Pnlip, Zbtb2, Cuzd1, Ppp1r15a, Cry1, Cbx4, Npat, Fosl1, Rab11fip1, Cobl, Clu, Thbs1, Cela3b, Rem2, Relb, Sycn, Sack1b, Muc1, Amy2a2, Rheb, Pvr, Ctrb1, Chac1, Arl5b,
Stat3, Maml1, Plaur, Zc3h12c, Map3k2, Ppp1r15b, Klf7, Igf2bp2, Eid3, Dedd2, Dsg2, Cpa1, Ralgds, Cystm1, Tuba1c, Dyrk3, Zbtb21, Mt1, Epb41l4a, Sphk1, Gm6485, Traf4, Kpna1, Cela2a, Pdlim7,
Cbfa2t2, Zbtb42, Galnt3, Trib1, Epb41l5, Potefam3a, Usp43, Rab5a, Fnip1, Arid5a, Shb, Ythdc1, Lamc2, Mul1, Atxn1, Klk1, Bcl3, Pnliprp2, Apol8, Csrnp1, Reg3a, Dusp4, Irf1, Trim24, Sqstm1,
Abhd17c, Ocln, Cldn7, Etv6, Prkx, Dusp16, Setbp1, Reg2, Reg1, Scaf8, Usp6nl, Epha2, Sdc4, F3, Amy2a3, Try4, Pcgf5, Dmbt1, Bsdc1, Tle3, Krt8, Etf1, Mafk, Taf4b, Rabepk,
Cela1, Ctrc, Spata13, Foxp1, Jmjd1c, Cldn4, Rbsn, Met, Foxa1, Perp, Kcnj12, Pnliprp1, Prkab2, Stxbp5l, Sowahb, Ppp2r3a, Habp2, Tjp2, Ppp2r2d, Cobll1, Krt18, Amy2a1, Itgb6, Tfrc, Nup62,
Dusp8, Jund, Prss2, Dusp10, Srf, Gdap2, Reg3d, Itih4, Gpr3, Cldn3, Rlf, Sprr1a, Spdef, Dyrk2, Rhou, Mex3c, Traf6, Klf9, Tnfrsf12a, Siah2, Tgif1, Mt2, Grpel2, Ctdp1, Sh3bp4,
Pah, Rev3l, Wee1, Actg1, Itpkc, Kat7, Trp53inp1, Cpb1, Zfp622, Prag1, Bhlhe40, Sox9, Pi4k2a, Ets2, Rlim, Nefl, Sox4, Ifrd1, Ctrl, Cpa2, Zg16, Skil, Lcor, Dstn, Tmem151a,
Try5, Hipk3, Gata6, Fnip2, Cldn23, Myo5c, Npy, Odc1, Aff4, Midn, Maff, Clps, H3f3b, Zfand2a, Epc2, Gadd45a, Rasef, Kdm5a, Ccdc86, F11r, Plk3, Prrg4, Socs3, Avl9, Elf3,
Btbd8, Doc2b, Ccsap, Lratd2, Amy2a4, Gnai3, Slc2a1, Rnase1, Gp2, AA986860, Fem1c, Tsc22d2, Reg3g, Atf4, Mideas, Itgav, Cel, Hspa4l, Rora, Dusp5, Scnn1a, Sowahc, Lonrf1, Nudc

Down-regulated or lower (250):
Zfp1006, Bbs12, Ift20, Hoxd4, Cd44, Ikbip, Zfp870, Apod, Gstz1, Sparc, Naip5, Jaml, Ube2d-ps, Erg28, Bckdhb, Tspan11, Col3a1, Cd38, Sult5a1, Plscr4, Rapgef3, Zfp108, Tmed3, Htatip2, Tyk2,
Cd36, Rnf181, Uros, Timm21, Ushbp1, Synj2bp, Cpne1, Ptges, Kazald1, Atg4c, Nxpe4, Ppm1f, Pgls, Zfp14, B3galnt2, Poglut2, Smim8, Ccm2l, Septin8, Krcc1, Rtp3, Gimap1, Ttc13, Pnpla7, Dzip1,
Mgp, Ostc, Tmem165, Socs5, Mkx, B4galt4, Samhd1, Lactb2, Mpv17, Kctd12b, Selenop, Nudt7, Dctn5, Tmem154, Sirpb1a, Tmem252, Bet1, Jkamp, Acox3, Scarf1, Clip4, Akap3, Acp2, Pdia5, Zfp60,
Gm27029, H2bc6, Acp6, Acsf2, Tbc1d7, Gm4631, Kctd21, Aass, Ocel1, Pxmp4, Orc5, Cthrc1, Zfp760, Vamp5, Asap3, Ttc9c, Tcf7l1, Timmdc1, Hba-a2, Polr1has, Tcaf1, Pigh, Sh3bp1, Hbb-bs, Ska2,
Gnat2, Zfp950, Fez1, Pigw, Lix1l, AI987944, C330018D20Rik, Fam107a, Pkn3, Arhgef15, AU022252, Qprt, Gpatch11, Msrb2, Bfar, Stab1, Abcd4, Jam2, Glb1l2, Gm17771, Septin4, Fmo5, Fbxl20, Cmc2, Ufsp2,
Gng2, Myo7a, Klhl42, Tmem208, Ccdc90b, Tvp23a, Arhgef25, Ccl28, Dnajc10, Rcbtb2, Brms1l, Pgghg, Senp8, Dynlt1b, Fn3krp, Vstm2a, Pctp, Lgals12, Stradb, Serpina7, Dcn, Miga2, Cnpy2, Crebl2, Arap1,
Nfya, Mapda, Zfp322a, Ccdc22, Hbb-bt, Camkk2, Zfp54, Acad11, Dapl1, Prmt3, Gc, Tmsb4x, Hba-a1, Fgf1, Armcx3, Pknox2, Pdyn, Surf1, Dok3, Nmral1, Sox13, Mlst8, Dcun1d2, Zfp862-ps, Pip4k2a,
Ppp1r3b, Oxtr, BC003331, Borcs8, Bmp3, Sh2d3c, Ap3m1, Chid1, Tmem258, Mrps25, E2f2, Slc35a5, Dpt, Cd300ld3, Rbbp9, Slco1a6, Large1, Cfap144, Vps41, Dusp23, Gnpda2, Ptpn6, Adamtsl5, Igfbp4, Kank3,
Ttpal, AC149090.1, Vim, Mapk12, Ffar2, Lyz2, Cdc25b, Cd200, AW146154, Scd1, Slc27a3, Ntng2, Pts, Tmem126b, Kcns3, Ca3, Rwdd2b, Gtpbp8, Taf6l, Ttf2, Pik3r5, Rsrp1, Slc29a1, Slc40a1, Alg14,
C1qtnf1, Col1a1, Ccdc85a, Unc93b1, Tmem44, Parp11, Vkorc1, Pcyox1, Spon2, Nostrin, Cltrn, Magix, Col1a2, Polr3gl, Aqp1, C1galt1c1, Stk38, Aldh1a3, Zfp207, Gnb4, Cygb, Cep15, Glt8d1, Gcsam, Zfp979
